# CADMIUM 23973 human GSE9951 sample 3402

Organism: Homo sapiens
Source: Enrichr library Drug Perturbations from GEO
Set type: genes differentially expressed after treatment with a drug or compound
Resource: http://www.ncbi.nlm.nih.gov/geo/

Up-regulated or higher (206):
GNB2, KRT81, BTBD16, LOC101928718, ZNF563, CCL2, NOP53, CLIC3, GPSM3, PRICKLE3, SLX9, UBE2L6, TMEM109, HTR1F, MAST1, PCDHA9, LOC100506368, ITGA5, CHMP2A, VPS45, RPL13P5, MPND, OXLD1, FHOD1, NT5M,
PRAF2, LOC100132874, PRSS53, ENHO, GSX2, PRB1, DLG3-AS1, LINC01082, S100A8, PRDM12, KNSTRN, CFAP276, CCR4, FAM27C, DEFB125, NOB1, LOC100134040, LOC100130856, HINT2, STPG2, LOC100507328, CTSG, ZNF528, LENG9, THOP1,
CLIP3, DNAAF3, TXN, LOC100510557, TNFRSF13B, RPL8, LOC100505500, PMFBP1, KRABD2, EDF1, AP4M1, MSANTD1, PRSS47P, ZG16B, ZNF526, S100A9, NOP58, H2BC6, GPR31, DGCR6L, LOC100507408, LTA4H, XRCC1, LOC338620, IK,
ZNF600, ZNF784, RPS11, MS4A15, NPIPB5, LINC00482, PDE1B, CCDC154, ARHGEF16, PUSL1, SRPK3, ZNF280A, ZBTB7B, TINAGL1, MAPK3, ABHD17A, LOC101928989, LOC100131316, PDE6A, LOC100506397, KCNT1, PARN, ZNF816, DEFB118, H2BC12L,
B3GNT9, DVL2, BICDL2, MXD4, CPNE7, SRM, NDUFAF2, TCEAL3, GJA8, C18ORF21, PSKH2, GLB1L2, NPY, CER1, C19orf33, LINC01018, P2RY6, XRCC2, SPRR4, MUTYH, TREX2, ZNF213, RCN1, LINC01545, CEBPG,
ZNF835, ZMAT5, IFI6, LOC100507156, LOC101928580, GFUS, SWI5, EDEM2, SACK1F, IMP4, ANKRD19P, LOC440330, TSPAN32, CTAGE8, TMEM277P, ITGA3, PUS1, SAXO1, MIF-AS1, RASL12, ACADVL, POPDC1-AS1, HMGA1P4, LSM1, ERVW-1,
LINC00113, LINC01107, VPS39, BTN1A1, SLC29A4, REXO6P, FLJ00290, CD33, KIAA0509, LSM7, CNTFR, MAD1L1, GHDC, SPRR2B, PRRX2, SCML2, TBATA, RHBG, LOC400568, YAE1, TNFSF12, KRTAP4-11, RPL38, LYAR, RIPPLY2,
TULP2, WASH2P, NUP210P1, MIR1-1HG, LOC100129449, JMJD8, EIF6, ATP5F1D, BTNL2, KAT5, ITPRIPL1, LOC100420758, SNTA1, SPACA4, YDJC, TAS2R1, IL23A, FLJ12825, SERHL, RIPK3, BLVRB, FITM1, PSME2, THAP8, ZNF57,
TSGA10IP, SPTBN2, CCDC137, APOC1, MEA1, UTP14A

Down-regulated or lower (394):
BTN3A2, PTX3, LBH, WDR20, BMI1, CXCL11, MRFAP1L1, SLC25A43, C1D, SHPRH, C15orf40, CEP76, MAP4K3, LIPG, LY75, TMEM68, TAF7, LOC100505478, FAM174A, CCDC117, ZNF750, ZNF267, ARMCX5, NUS1, C4orf46,
PPP3CB, ZNF184, NABP1, TFPI2, GABARAPL2, IMMP1L, TTC8, CRY1, RGS2, FAM221A, CENPK, C9orf78, LINC01003, MTLN, BRD1, DMXL1, KLHL7, DNAAF2, THBS2, TUBE1, HERPUD1, MOB1B, GOLGA6L5P, SLC38A6, ZNF260,
SPAG1, RAB2B, VPS54, UHRF2, TXNDC9, PDHX, CHUK, LEMD3, CNRIP1, BORCS7, NIP7, LRRC49, DAP3, ABHD3, LOC100506748, SLC25A17, EAF1, PRMT6, TCERG1, TNFAIP8, ABI1, OTUD6B, SAXO6, ATP10D, CPE,
SOCS5, LIN7C, SEC24B, KIF21A, MAP2K4, TDG, MTCL1, SERPINE2, LOC729680, PLPP6, ROBO1, ITGAV, TMEM243, ALG6, LYSET, ACTR3B, ARSJ, PRKY, HERC2P9, CHIC2, MPZL2, PPIL4, DUSP28, MTRES1, PXYLP1,
CCT6A3P, SDE2, GLOD4, BIK, CXorf38, PEX13, ADO, CETN3, NCEH1, QPCT, FZD10, PRRG1, PMAIP1, CHMP5, MORC3, PPCS, EIF2S3, TSPAN6, YEATS4, NIPSNAP3A, UMAD1, ZSWIM6, WDSUB1, LAMTOR3, CDK8,
WWP1, NUAK2, PPIP5K2, LOXL1-AS1, PFKFB3, SERINC1, TOP2B, CHAMP1, ARRDC3, HSPA13, HOXA1, MIR22HG, CCNYL1, NUP35, AGL, INTS8, ARRDC4, TTC31, LRATD2, MAPK1IP1L, LOC728613, DEPDC1B, TMEM60, PLAGL1, CENPQ,
FNDC3B, SUCO, PTGR2, PPM1B, ANKRD46, ACVR1, GSPT2, MUL1, ABCB10, FAM110C, LINC01187, LOC285812, TRAPPC6B, TTI1, HMG20A, AK3, LOC158402, ELP1, TOX2, R3HDM2, SNHG19, PIGW, TSTD2, ARL13B, WASF1,
SACS, SERPINB2, CFAP418, EPS15, GPRASP2, MAP3K21, TMEM41B, PRPF39, GJB6, PABIR2, SMIM14, C3orf38, SERTAD2, IRF2BPL, TXNDC16, METTL25, HSD17B2, SMG8, CMTR2, RHOBTB1, LYSMD2, LRRC57, UBE2E2, HMGN4, GPR137B,
C5orf34, NOAZFP, CEP120, ADGRF4, FZD6, RNF169, CLPX, ARMC1, LRRC8D, TMEM33, BEX2, SPIN4, SLC39A10, CDK5R1, SERAC1, MATN3, CFAP263, NEURL1B, PRMT3, LAMP2, RCOR1, RPL23AP7, HPS5, DTL, FASTKD3,
POLG2, SHTN1, UGDH, SGPP1, MASTL, DLEU2, EOGT, GON7, ZNF286B, HMGCR, ZBTB18, RAB40B, BEX1, THAP1, KIF14, SLC25A32, CHMP4C, CA2, LNPK, MGC70870, LOC100506935, FKTN, FAM224B, MAGEE1, UXS1,
PJA2, CYP27C1, SGMS1, GALNT7, RB1CC1, FLVCR1, DAB1, ME1, PTCD2, CLCN3, ZFAND1, ZNF200, RDH14, PDSS2, ATG4C, CMPK2, HACE1, FPGS, UBLCP1, STAM, MAP2K3, B3GNT2, PRPSAP2, RASSF3, WIPI1,
SAMD8, PRIMPOL, TMEM192, HOXB7, C12orf43, MAN1A1, AMMECR1L, ERRFI1, PAXIP1-DT, SLC19A2, EIF1AD, ZNF189, TSPYL4, LIG4, ZBTB8A, TBP, NPTN, CDKN1B, C17orf58, MAL2, IFI44L, APTR, MATN2, KDSR, ZNF407-AS1,
HSF2BP, SNORD104, BICRAL, MIS12, WHAMM, ENPP7, LOC100132884, FAM13B, PGRMC2, RNF139, OTUD6B-AS1, MMUT, LOC100288092, ATP1B1, HSPBAP1, TIGD2, NAP1L5, FAM193A, ISOC1, LOC101927204, TMA16, C3orf52, PNMA1, MAML2, FBXL2,
CBLL1, SELENOF, CCNDBP1, ERMP1, CARD8-AS1, ZNF558, USP6NL, SHOC2, PPP1R21, HOXA9, ELOVL7, PLBD2, SMS, RABGGTB, SMAD7, PEX11B, SPPL2A, AIRIM, NAF1, SCHIP1, IMPA1, OIP5, SUSD5, TMEM45A, SHCBP1,
ICE1, GNAI1, SNX30, CYP27B1, USP32P2, LOC100507516, MACIR, LOC100505946, CCL20, TTC13, GPT2, AGA, SLC35E3, TOGARAM1, MORF4, SNORA71B, FBXL5, LOC101927151, BTBD1, PIP4K2C, TM2D3, ARMCX1, GORAB, GIMAP2, E2F7,
NRBF2, DNAJB4, SNAI2, EPCAM, TP53TG3B, LRIF1, BMPR1A, TMEM14B, RUMY4, EXOC8, IAH1, AIDA, LACTB2, TMEM263, ZBTB41, RAD21, CPOX, ARHGAP21, LOC100507619

Study: GSE9951
